Organism: Homo sapiens
Source: Enrichr library LINCS L1000 Chem Pert
Set type: genes differentially expressed after treatment with a drug or compound
Resource: https://clue.io/

Up-regulated or higher (39):
- HERPUD1 (homocysteine inducible ER protein with ubiquitin like domain 1)
- RRAS2 (RAS related 2)
- TMEM47 (transmembrane protein 47)
- TLCD3A (TLC domain containing 3A)
- PTN (pleiotrophin)
- DMD (dystrophin)
- ITM2A (integral membrane protein 2A)
- TNS1 (tensin 1)
- XIST (X inactive specific transcript)
- ENC1 (ectodermal-neural cortex 1)
- PSAT1 (phosphoserine aminotransferase 1)
- SCGB2A2 (secretoglobin family 2A member 2)
- APOE (apolipoprotein E)
- TSPAN8 (tetraspanin 8)
- PGC (progastricsin)
- PTGDS (prostaglandin D2 synthase)
- WT1 (WT1 transcription factor)
- SCGB1D2 (secretoglobin family 1D member 2)
- SLC44A4 (solute carrier family 44 member 4)
- INSIG1 (insulin induced gene 1)
- ETV5 (ETS variant transcription factor 5)
- MICAL2 (microtubule associated monooxygenase, calponin and LIM domain containing 2)
- VEGFA (vascular endothelial growth factor A)
- HMGCS1 (3-hydroxy-3-methylglutaryl-CoA synthase 1)
- FABP7 (fatty acid binding protein 7)
- CCND2 (cyclin D2)
- GSTP1 (glutathione S-transferase pi 1)
- RPL37A (ribosomal protein L37a)
- CAPN6 (calpain 6)
- RPL38 (ribosomal protein L38)
- IFI27 (interferon alpha inducible protein 27)
- ESR1 (estrogen receptor 1)
- GPNMB (glycoprotein nmb)
- MYH11 (myosin heavy chain 11)
- TESC (tescalcin)
- CHST2 (carbohydrate sulfotransferase 2)
- SLC4A4 (solute carrier family 4 member 4)
- DDIT4 (DNA damage inducible transcript 4)
- STC2 (stanniocalcin 2)

Down-regulated or lower (35):
- MYOF (myoferlin)
- DSG2 (desmoglein 2)
- PRKAR2B (protein kinase cAMP-dependent type II regulatory subunit beta)
- TMEM14A (transmembrane protein 14A)
- CD58 (CD58 molecule)
- MS4A4A (membrane spanning 4-domains A4A)
- FABP4 (fatty acid binding protein 4)
- F13A1 (coagulation factor XIII A chain)
- TPR (translocated promoter region, nuclear basket protein)
- KYNU (kynureninase)
- PLAC8 (placenta associated 8)
- TFAP2A (transcription factor AP-2 alpha)
- CCL2 (C-C motif chemokine ligand 2)
- CAST (calpastatin)
- SELENOP (selenoprotein P)
- GPX3 (glutathione peroxidase 3)
- HSPA8 (heat shock protein family A (Hsp70) member 8)
- MS4A6A (membrane spanning 4-domains A6A)
- KRT13 (keratin 13)
- SERPINA1 (serpin family A member 1)
- IER3 (immediate early response 3)
- LXN (latexin)
- CD36 (CD36 molecule (CD36 blood group))
- SOX4 (SRY-box transcription factor 4)
- JCHAIN (joining chain of multimeric IgA and IgM)
- AKR1B10 (aldo-keto reductase family 1 member B10)
- KRT23 (keratin 23)
- ADD3 (adducin 3)
- PEG10 (paternally expressed 10)
- PON2 (paraoxonase 2)
- CXCL8 (C-X-C motif chemokine ligand 8)
- TAGLN2 (transgelin 2)
- VCAN (versican)
- SKP1 (S-phase kinase associated protein 1)
- KRT8 (keratin 8)

Set: LJP005 SKBR3 3H-NVP-AEW541-10
